MCF7 SODIUM PHENYLBUTYRATE 10UM 24H
Homo sapiens, Enrichr library Sciplex Drug Perturbation Signatures 2025

Set type: genes differentially expressed after treatment with a drug or compound
Resource: https://jaspar.elixir.no/

Up-regulated or higher (498):
ABCA12, ABI2, ACBD6, ACSS3, ACTN4, ACTR2, ADGRG6, ADNP2, ADRM1, AFG2A, AGAP1, AHI1, AIG1, AKAP9, ANKRD13D, AOPEP, AP3D1, APLP2, APRT, APTX, AREG, ARF4, ARFGAP1, ARID1A, ARID4A,
ARID4B, ARIH1, ARL15, ARL6IP5, ARSG, ATAD3A, ATP13A3, ATP2B4, ATP6AP1, ATP9A, ATRNL1, ATRX, ATXN1, ATXN2, B4GALT1, BLTP1, BMPR1B, BPTF, BRD2, BRD4, BRIP1, CAMK1D, CAMTA1, CAPNS1, CAV1,
CBR4, CCDC47, CCDC88C, CCM2, CCNK, CD24, CD59, CD63, CDC42SE2, CDH15, CDK5RAP2, CDV3, CEBPZ, CELSR2, CENPI, CERCAM, CERS6, CERT1, CHCHD2, CHD3, CHLSN, CLDN3, CLIC4, CNKSR3, COA1,
COBL, COL18A1, COMMD10, COX8A, CREBBP, CTCF, CTNNB1, CTNND1, CTSD, CTSH, CYRIB, DDX5, DENND4C, DEPDC5, DHCR7, DIDO1, DIS3L2, DLGAP3, DNAH14, DNM1L, DNMT1, DOCK6, DPH6, DPP8, DSCAM,
DSPP, DSTN, DYNLL2, ECD, ECE1, EIF1AX, EIF2AK4, EIF4G3, ELAPOR1, ELOVL6, ELP2, EMP2, ERBB3, ERC1, ERC2, ERI3, ESF1, ESR1, ESYT1, ESYT2, ETF1, EVL, FAF1, FAM133B, FBXO34,
FBXO42, FERMT2, FKBP2, FKBP8, FLNB, FN1, FNDC3B, FOXJ3, FOXP1, FZR1, GABPB2, GALNT11, GALNT15, GALNT6, GART, GID8, GINM1, GLCE, GLRX3, GMPS, GNA14, GNPDA1, GOLGB1, GOLPH3, GPATCH2,
GPD2, GRB2, GREB1, GRN, GSE1, H2AZ2, H3-3B, HACD3, HDAC1, HEATR1, HELLS, HIF1A, HIP1, HIPK2, HM13, HMCN1, HNRNPA1, HNRNPC, HS3ST3A1, HSPB1, IER3, IGF1R, IGFBP5, IMMP2L, INTS3,
IQCN, IQGAP1, IREB2, ITCH, ITGA2, ITPR2, KAT6A, KAT6B, KAZN, KCTD3, KDELR1, KDM2A, KDM5B, KMT2C, KYNU, LAMP2, LAPTM4B, LARGE1, LARP1B, LATS1, LDLR, LDLRAD4, LITAF, LMBR1, LNX2,
LOC102724023, LONRF2, LPIN2, LY6E, LYPD6, MACF1, MACROD2, MAL2, MALRD1, MAP2K5, MARCKS, MAST4, METTL16, MKI67, MLLT3, MLPH, MORC3, MPZL1, MREG, MRPL13, MRPS25, MTOR, MUSK, MXD4, MYH9,
MYO10, MYO1E, MYO5C, MYO9A, NALF1, NBEAL1, NCOA3, NDUFS1, NEBL, NEDD9, NHP2, NIBAN2, NLK, NOCT, NOL10, NOL11, NOP58, NPC2, NPEPPS, NR4A2, NR4A3, NRBP1, NUP107, NVL, OAZ1,
OPA3, OSBPL8, PACSIN2, PAIP2, PALS1, PBRM1, PCED1B, PCMTD1, PCNX1, PCNX4, PCYOX1, PDCD4, PDIA3, PERP, PFKP, PFN1, PHTF2, PKIB, PLA2G12A, PLIN3, PLXNA4, POC1B, POGZ, POLR1A, PPA2,
PPM1G, PPP1R14B, PRAG1, PREX1, PRKAR2A, PRKCH, PRLR, PROC, PRRC2C, PSMB5, PTBP2, PTBP3, PTMS, PTPN1, PTPRA, PTPRF, PTPRG, PUM1, PYGB, QRICH1, RAB11A, RAB30, RAB31, RAD21, RALGAPA1,
RALY, RANBP2, RANBP9, RAP2C, RBBP7, RBL1, RBM3, RBM47, RBMS1, RBPJ, RDX, REEP5, RER1, RERE, REST, RFWD3, RHBDD1, RHEB, RHPN2, RNASE12, RNF168, RNF38, RPL30, RPL32, RPL38,
RPL9, RPRD2, RPS16, RPS17, RPS2, RPS21, RPS24, RPS29, RPS5, RPS6KA3, RPS9, RSL24D1, RTF1, RTN4, RYBP, SASH1, SATB2, SCAF11, SCAF8, SCARB1, SCD, SCFD2, SDK1, SEC13, SEC16A,
SEC63, SEMA3B, SEMA3C, SEMA4B, SENP2, SENP5, SENP6, SEPTIN9, SERF2, SERINC5, SERPINA3, SET, SETDB1, SF3B2, SFSWAP, SFXN2, SHISA9, SHROOM2, SIN3A, SLC10A7, SLC12A2, SLC12A9, SLC25A21, SLC25A33, SLC2A1,
SLC35D1, SLC38A1, SLC39A11, SLC39A6, SLC4A7, SLC6A4, SLC7A1, SMARCA4, SMARCC1, SMURF2, SNRNP200, SNW1, SPAG9, SPDL1, SPINT1, SPTY2D1, SRBD1, SRGAP1, STAMBP, STAT3, STAU1, STIP1, STRBP, STRN3, SUPT3H,
SURF4, SVIL, SYK, SYNE2, SYTL5, TAF1, TAF4, TANC2, TANK, TAOK1, TBC1D12, TBC1D5, TCF7L2, TFDP2, TFF1, THEM4, THRB, THSD4, TIAM1, TIMP3, TJP1, TK1, TLK2, TM9SF3, TMBIM6,
TMCC1, TMEM150C, TMEM223, TMEM87A, TNPO3, TNRC18, TOB1, TOM1L1, TOP1, TOR1AIP2, TPD52, TPM1, TPM4, TPX2, TRA2A, TRAPPC9, TRIM37, TRIM56, TRIP11, TRIR, TRPC4AP, TRPM7, TRPS1, TSPAN12, TTC28,
TUBA1C, UACA, UBE2H, UBE2I, UBE2R2, UBE4A, UBN1, UBXN4, ULK4, UNK, UPF2, URI1, USP32, USP36, USP8, UTP18, UTP4, UTRN, VAMP8, VCL, VMP1, VPS45, WAC, WAPL, WDR1,
WDR33, WDR45, WDR75, WIPF1, WWC2, XBP1, XKR6, YAP1, YWHAZ, YY1AP1, ZBTB1, ZC3H13, ZCCHC7, ZFAND6, ZFP36L2, ZNF106, ZNF146, ZNF280D, ZNF367, ZNF43, ZNF609, ZNF91, ZRANB3

Down-regulated or lower (500):
TUG1, SPTLC2, MARCKSL1, PITRM1, TUBB4B, ZC3H18, NCAPD2, MED13, DCP2, BAZ2A, HMCES, BCAS4, ANKRD17, RBM8A, EEF1A2, MPP2, IFI6, PMEPA1, TRIM27, TOP2B, MON2, CBL, PACS1, DYNC1H1, ZFYVE28,
KCNJ3, ASPM, PRKCE, CLASP2, DNAAF9, SREBF2, TSTD1, MAP2K2, HERC6, CCDC170, UBL4A, NF1, HOOK2, PRCC, UGDH, ARHGEF12, TXLNG, AGO3, TUBD1, SPATS2L, RBL2, CDC27, RABEP1, USP53, TEAD1,
LDHA, AGR3, SMAD2, AK1, FZD6, INPP4B, PGRMC2, DNAJA3, NQO1, P4HB, PKN2, GNG12, XPC, PTPN9, CEP350, SHROOM3, KMT5B, ALG8, PHF14, SACK1B, MYL12A, MRPS11, OGDH, RBM6, PRDM2,
KRT19, SLC9A7, ZMYND8, RPL27A, TUBA1B, DNAJA1, ZNRF3, PCCB, ISG15, ZMYM2, MED13L, LRMDA, ANKFY1, YIPF4, PSMD12, TFG, PATJ, GCLC, CLOCK, TSPAN15, FTH1, ITPKC, NR6A1, MTG2, PAFAH1B2,
IRF3, GATA3, S100A10, DIAPH2, GNA12, KIAA1671, ZNFX1, AK3, DDB2, RPL29, TMTC2, STK38, ZNF652, NPAS3, SYTL2, ADAM22, USP25, PPP4R3A, PLEC, GLYR1, TSC2, NR2C2, GHITM, GPR107, ATG7,
CCSER1, GLCCI1, JMJD1C, EEF1D, BLTP3A, PPFIA1, KIF5B, RNF24, DRAP1, EMC7, AGR2, ATP6V1H, PPP6R3, LCORL, AURKAIP1, CLNS1A, CALR, SNRPA, EIF5AL1, DDX56, BMP7, CSAD, DNAJC11, ZMIZ1, PCNT,
LSM5, MAN1A2, GPRC5A, CSNK1G1, PLEKHA7, GOLGA4, DMXL1, RSF1, RLF, EPB41L5, TMEM245, NPHP4, PSME4, RAD54L2, RASA2, TTC7A, LIMK2, MAML3, SRGAP2, NOA1, SLC75A1, RMND5B, ANK3, CDK17, CHTOP,
ABCC1, DHRS7B, TNPO2, CYBA, NPLOC4, SBNO2, CENPF, ST13, NRCAM, STARD13, PRP4K, GTF2A1, KPNA1, RNPEPL1, KRT8, PGCKA1, COX6C, EXOC6B, RAD18, ATP2A3, TBC1D9, MYT1, TXN2, FTSJ3, ATRN,
WDPCP, ARHGAP5, BRWD1, ITSN1, DENND5B, TBC1D16, RNF13, PRR11, PTEN, FAM193A, LGALS12, DST, HECTD4, G3BP1, PRKD2, GNB2, SLC7A6, PBX3, DECR1, MAP2K4, OSBPL10, EVI5, CCT7, ZDHHC13, CELF1,
SRSF9, RSBN1, TMEM260, NEMF, DHX15, SULF2, KDM5A, AAGAB, CCNT1, OAS3, DOCK5, WDR82, UBR5, PTGES2, TAF3, NRIP1, RPS11, PSMD5, ARPP19, COP1, EMC3, VPS13B, RPL15, AKAP13, YWHAB,
PDS5B, TAF7, PA2G4, RGS6, MAU2, AP2B1, SIPA1L1, UBAC2, RCOR1, HNRNPA2B1, LAPTM4A, ENTPD6, NPAS2, HSP90AA1, TIAL1, DCAF7, ZNF821, FLNA, ZNF431, TRIM28, SEC23A, PHACTR4, TPI1, SACK1H, SUCO,
GPC6, EIF3B, GNB1, SLCO3A1, TRIM25, SCLT1, TRAP1, CDCA2, CHD6, ESRP1, KIAA0319L, RAB22A, SNTB2, EIF2AK1, SUMF1, VDAC2, MTDH, SPTBN1, ANKRD11, HSPA8, MAD1L1, TMEM164, USP39, SGMS1, E2F3,
UBE2G1, TCTN3, APBB2, THOC2, DIAPH1, DTNA, MORF4L2, APPBP2, PHF21A, MYL6, PKM, WBP11, ARHGAP26, KIF14, TUBA1A, KRABD5, GLDN, NCOR1, RIPK1, POLK, RPTOR, DMPK, HCFC1, LMNA, RPL7L1,
MTA3, MBTD1, BCAS3, LLGL2, ELP4, FBXW7, ALCAM, ERBB4, ARHGAP35, GALNT10, FAU, SFPQ, DLG1, SETD5, SYCP2, SH3RF1, SLC35E1, PPP2R5E, PUM2, WWP1, CUX1, ADCY1, ZNF611, SNRPD2, GAPVD1,
NOL7, RAPH1, BCL2L13, IFI27, SIKE1, RNF213, ZFR, ADGRV1, BIRC6, MRPL37, SDHA, SQSTM1, LRP1B, CDCA8, NIPAL2, MED12, ADAMTS19, TRAPPC8, MAN2C1, TET2, TSEN54, IRS1, PRKCI, ASCC3, ARRB1,
DHDDS, RAB3IP, TRIO, POTEF, BTBD7, RPS14, JARID2, PRRC1, SMC4, NR2F2, RABEP2, UBE3C, SAMTOR, H2AC6, GTF2IRD1, VCP, MDGA2, RNF150, UGGT2, KPNA6, SEC11A, OLA1, CAMK2D, CD81, CANX,
SCD5, NCAM2, ARHGAP21, CYFIP1, USP42, PCDH7, ZMAT4, JPT2, RPS20, PARD3, XPO1, MTCL2, NCOA1, UBC, MRTFB, ZNF33A, DNA2, GAPDH, TOP2A, RBM15, DICER1, TRRAP, MPG, PIK3R1, SULT2B1,
DDX17, KIF20B, SMARCA2, SLC25A16, TMEM132A, PSMD4, NKTR, INTS6, RBBP5, SLC25A5, ASAP2, ASAP1, SCUBE2, SMIM44, RRP1B, PRPF40A, EIF3J, CSTPP1, CAMSAP1, PCGF6, PAN3, APOLD1, PLEKHA5, UCP2, FDFT1,
CNBP, PITPNC1, ZKSCAN1, PSMD2, PAFAH1B1, RNF11, GDI2, ZMYND11, BCL9L, PPP4R1, GATAD2A, PITPNB, MICU2, EPS15L1, ADAR, PPP1R15B, HELZ2, RACK1, IQGAP3, ATP8A2, HECW2, NSMCE2, ENO1, PPP1R13B, RXRA,
ORAI2, WASL, PPDPF, RNF169, STX6, KRT18, PTCD3, BOD1L1, ABCC5, PCDHB16, FGF13, EDF1, GRID1, MTSS1, ASXL2, KDM4C, SPATS2, F11R, NAA15, ARHGAP32, MBOAT2, SENP7, PHGDH, DPY19L4, COL4A5
